Organism: Homo sapiens
Source: Harmonizome dataset Tahoe Therapeutics Tahoe 100M Perturbation Atlas
Set type: drug perturbation
Association: gene-drug perturbation associations by differential expression of gene following drug perturbation
Measurement: gene expression by RNA-seq

Increased expression (100):
- PM20D1 (peptidase M20 domain containing 1)
- PDE4D (phosphodiesterase 4D)
- BASP1 (brain abundant membrane attached signal protein 1)
- HSP90AB1 (heat shock protein 90 alpha family class B member 1)
- FGB (fibrinogen beta chain)
- FNDC3B (fibronectin type III domain containing 3B)
- EIF1 (eukaryotic translation initiation factor 1)
- TOP2A (DNA topoisomerase II alpha)
- NPM1 (nucleophosmin 1)
- CALR (calreticulin)
- CYP1B1 (cytochrome P450 family 1 subfamily B member 1)
- EEF2 (eukaryotic translation elongation factor 2)
- TXNRD1 (thioredoxin reductase 1)
- RPS4Y1 (ribosomal protein S4 Y-linked 1)
- AHNAK (AHNAK nucleoprotein)
- SYNE2 (spectrin repeat containing nuclear envelope protein 2)
- CRIM1 (cysteine rich transmembrane BMP regulator 1)
- ARIH1 (ariadne RBR E3 ubiquitin protein ligase 1)
- APP (amyloid beta precursor protein)
- FGA (fibrinogen alpha chain)
- RPS27A (ribosomal protein S27a)
- UBC (ubiquitin C)
- DSCAM (DS cell adhesion molecule)
- HNRNPU (heterogeneous nuclear ribonucleoprotein U)
- GLG1 (golgi glycoprotein 1)
- SMOC1 (SPARC related modular calcium binding 1)
- SIK3 (SIK family kinase 3)
- MYOF (myoferlin)
- NTN4 (netrin 4)
- EDIL3 (EGF like and discoidin domains 3)
- FGG (fibrinogen gamma chain)
- HNRNPH1 (heterogeneous nuclear ribonucleoprotein H1)
- ENO1 (enolase 1)
- RBM39 (RNA binding motif protein 39)
- ASPH (aspartate beta-hydroxylase)
- PCBP2 (poly(rC) binding protein 2)
- HLA-B (major histocompatibility complex, class I, B)
- PPP2R5E (protein phosphatase 2 regulatory subunit B'epsilon)
- PPP1R15A (protein phosphatase 1 regulatory subunit 15A)
- TNPO1 (transportin 1)
- FOS (Fos proto-oncogene, AP-1 transcription factor subunit)
- VIM (vimentin)
- ANKRD11 (ankyrin repeat domain 11)
- NAP1L1 (nucleosome assembly protein 1 like 1)
- ANXA1 (annexin A1)
- B2M (beta-2-microglobulin)
- ARL6IP1 (ARL6 interacting reticulophagy regulator 1)
- SFPQ (splicing factor proline and glutamine rich)
- LPP (LIM domain containing preferred translocation partner in lipoma)
- APLP2 (amyloid beta precursor like protein 2)
- YWHAZ (tyrosine 3-monooxygenase/tryptophan 5-monooxygenase activation protein zeta)
- LMNA (lamin A/C)
- UBR5 (ubiquitin protein ligase E3 component n-recognin 5)
- DNAJC5 (DnaJ heat shock protein family (Hsp40) member C5)
- FBXL20 (F-box and leucine rich repeat protein 20)
- EIF4A1 (eukaryotic translation initiation factor 4A1)
- WWOX (WW domain containing oxidoreductase)
- MT1X (metallothionein 1X)
- SLC7A11 (solute carrier family 7 member 11)
- RPL23 (ribosomal protein L23)
- TPM3 (tropomyosin 3)
- LAMB1 (laminin subunit beta 1)
- PDIA6 (protein disulfide isomerase family A member 6)
- CCL5 (C-C motif chemokine ligand 5)
- TBL1XR1 (TBL1X/Y related 1)
- TRA2A (transformer 2 alpha homolog)
- RPS3 (ribosomal protein S3)
- HNRNPH3 (heterogeneous nuclear ribonucleoprotein H3)
- CNOT1 (CCR4-NOT transcription complex subunit 1)
- LANCL1 (LanC like glutathione S-transferase 1)
- YAP1 (Yes1 associated transcriptional regulator)
- WAC (WW domain containing adaptor with coiled-coil)
- ATP1B1 (ATPase Na+/K+ transporting subunit beta 1)
- SQSTM1 (sequestosome 1)
- ARID1B (AT-rich interaction domain 1B)
- TPT1 (tumor protein, translationally-controlled 1)
- CTNNB1 (catenin beta 1)
- SVIL (supervillin)
- HNRNPA1 (heterogeneous nuclear ribonucleoprotein A1)
- RPL3 (ribosomal protein L3)
- KDM3A (lysine demethylase 3A)
- CSDE1 (cold shock domain containing E1)
- KTN1 (kinectin 1)
- MLLT10 (MLLT10 histone lysine methyltransferase DOT1L cofactor)
- EIF4A2 (eukaryotic translation initiation factor 4A2)
- ACTG1 (actin gamma 1)
- UBAP2L (ubiquitin associated protein 2 like)
- KIAA0319 (KIAA0319)
- MATR3 (matrin 3)
- RPL4 (ribosomal protein L4)
- DYRK1A (dual specificity tyrosine phosphorylation regulated kinase 1A)
- POLR2A (RNA polymerase II subunit A)
- NNMT (nicotinamide N-methyltransferase)
- EFNA5 (ephrin A5)
- UTRN (utrophin)
- MCFD2 (multiple coagulation factor deficiency 2, ER cargo receptor complex subunit)
- PPP6R3 (protein phosphatase 6 regulatory subunit 3)
- NFIA (nuclear factor I A)
- JUN (Jun proto-oncogene, AP-1 transcription factor subunit)
- COPA (coat protein complex I subunit alpha)

Decreased expression (100):
GAPDH, AKAP12, TFPI2, HSP90AA1, IGF2, TM4SF1, DOCK4, GRAMD1B, ELL2, MT2A, GPRC5A, IER3, EGR1, CMIP, CXCL8, ERO1A, FMNL2, PYGL, STC1, ITGA2, HMGA1, PFN1, ROBO2, FTH1, NAV3,
MCL1, TMSB10, FLNB, ITGB1, PHLDA1, SRGAP1, RPLP1, NEDD4L, MAP1LC3B, IGFBP3, SLC38A1, SMURF2, MAML3, NRG1, MTHFD1L, PITPNC1, BNIP3L, MARCHF4, ETS1, CITED2, UPP1, AP2B1, CDCP1, SLC2A3, KCNMA1,
SLC4A7, S100A11, PTGS2, RPS6, PDLIM5, RTN4, THSD4, KLF7, AK1, PFDN2, PHLDB2, RPL8, ARHGEF28, RPL35A, DCBLD2, PKM, RAB7A, HMOX1, GNB1, SPRED2, HMGB1, CCN2, FRMD6, GSK3B, FGD6,
ARPC2, CDK2AP2, DGKD, RAP1GAP2, BMP6, E2F3, PRDX1, CAPZA1, HERC4, ERRFI1, CHN1, CD44, NPC1, RPS19, ASAP2, S100A10, HSPA5, INHBA, RPS20, FOXN2, AFTPH, LGALS1, COTL1, UAP1, VDAC1

Gene list: Binimetinib_NCI-H2030
Binimetinib perturbation in NCI-H2030 cell line (Tahoe Therapeutics)
